CPC008 A375 24H-BRD-K67619794-10.0
Homo sapiens, Enrichr library LINCS L1000 Chem Pert

Set type: genes differentially expressed after treatment with a drug or compound
Resource: https://clue.io/

Up-regulated or higher (59):
- UBR7 (ubiquitin protein ligase E3 component n-recognin 7)
- KCTD14 (potassium channel tetramerization domain containing 14)
- ATP6V1D (ATPase H+ transporting V1 subunit D)
- TJAP1 (tight junction associated protein 1)
- CUL9 (cullin 9)
- ATP2C1 (ATPase secretory pathway Ca2+ transporting 1)
- EZR (ezrin)
- LOX (lysyl oxidase)
- NRF1 (nuclear respiratory factor 1)
- PRY (PTPN13 like Y-linked)
- GAS2 (growth arrest specific 2)
- UGT8 (UDP glycosyltransferase 8)
- NRIP2 (nuclear receptor interacting protein 2)
- IMPG1 (interphotoreceptor matrix proteoglycan 1)
- FOXM1 (forkhead box M1)
- COIL (coilin)
- ACTL7A (actin like 7A)
- FOXN3 (forkhead box N3)
- MEAK7 (MTOR associated protein MEAK7)
- NUBP2 (NUBP iron-sulfur cluster assembly factor 2, cytosolic)
- VEGFA (vascular endothelial growth factor A)
- PRPF18 (pre-mRNA processing factor 18)
- SLC29A1 (solute carrier family 29 member 1 (Augustine blood group))
- EPHB2 (EPH receptor B2)
- KHDRBS3 (KH RNA binding domain containing, signal transduction associated 3)
- PLCE1 (phospholipase C epsilon 1)
- SPICE1 (spindle and centriole associated protein 1)
- TAF7L (TATA-box binding protein associated factor 7 like)
- CEP104 (centrosomal protein 104)
- PAX4 (paired box 4)
- SIGLEC8 (sialic acid binding Ig like lectin 8)
- ITGBL1 (integrin subunit beta like 1)
- CPD (carboxypeptidase D)
- SPINK2 (serine peptidase inhibitor Kazal type 2)
- MSX1 (msh homeobox 1)
- PPP6R1 (protein phosphatase 6 regulatory subunit 1)
- KAT7 (lysine acetyltransferase 7)
- TGM2 (transglutaminase 2)
- NRIP3 (nuclear receptor interacting protein 3)
- IL16 (interleukin 16)
- CYP2E1 (cytochrome P450 family 2 subfamily E member 1)
- TANK (TRAF family member associated NFKB activator)
- KIR2DS5 (killer cell immunoglobulin like receptor, two Ig domains and short cytoplasmic tail 5)
- PARM1 (prostate androgen-regulated mucin-like protein 1)
- LDHC (lactate dehydrogenase C)
- ASMT (acetylserotonin O-methyltransferase)
- PLSCR2 (phospholipid scramblase 2)
- PRX (periaxin)
- IGFBP6 (insulin like growth factor binding protein 6)
- MAU2 (MAU2 sister chromatid cohesion factor)
- SRC (SRC proto-oncogene, non-receptor tyrosine kinase)
- ARHGAP19 (Rho GTPase activating protein 19)
- PTMA (prothymosin alpha)
- SLC38A7 (solute carrier family 38 member 7)
- APEH (acylaminoacyl-peptide hydrolase)
- IGHM (immunoglobulin heavy constant mu)
- RNASEH2A (ribonuclease H2 subunit A)
- MRPL15 (mitochondrial ribosomal protein L15)
- PCMT1 (protein-L-isoaspartate (D-aspartate) O-methyltransferase)

Down-regulated or lower (106):
- ABCD1 (ATP binding cassette subfamily D member 1)
- ABCF3 (ATP binding cassette subfamily F member 3)
- ABCG1 (ATP binding cassette subfamily G member 1)
- ABHD2 (abhydrolase domain containing 2, acylglycerol lipase)
- ABR (ABR activator of RhoGEF and GTPase)
- ACAT2 (acetyl-CoA acetyltransferase 2)
- ACRV1 (acrosomal vesicle protein 1)
- ACTB (actin beta)
- ACTC1 (actin alpha cardiac muscle 1)
- ADCY9 (adenylate cyclase 9)
- ADM (adrenomedullin)
- ADRB2 (adrenoceptor beta 2)
- AIP (AHR interacting HSP90 co-chaperone)
- ALPK1 (alpha kinase 1)
- AOC3 (amine oxidase copper containing 3)
- AP1M2 (adaptor related protein complex 1 subunit mu 2)
- APMAP (adipocyte plasma membrane associated protein)
- ARHGAP25 (Rho GTPase activating protein 25)
- ARL3 (ARF like GTPase 3)
- ASIC2 (acid sensing ion channel subunit 2)
- ATF7IP (activating transcription factor 7 interacting protein)
- ATG9A (autophagy related 9A)
- ATP2B1 (ATPase plasma membrane Ca2+ transporting 1)
- ATP2C1 (ATPase secretory pathway Ca2+ transporting 1)
- ATPAF2 (ATP synthase mitochondrial F1 complex assembly factor 2)
- B4GALT1 (beta-1,4-galactosyltransferase 1)
- BAHCC1 (BAH domain and coiled-coil containing 1)
- BCL6 (BCL6 transcription repressor)
- BHLHE40 (basic helix-loop-helix family member e40)
- BMAL1 (basic helix-loop-helix ARNT like 1)
- CACNB1 (calcium voltage-gated channel auxiliary subunit beta 1)
- CASKIN2 (CASK interacting protein 2)
- CASP2 (caspase 2)
- CCHCR1 (coiled-coil alpha-helical rod protein 1)
- CCL5 (C-C motif chemokine ligand 5)
- CCNL1 (cyclin L1)
- CD207 (CD207 molecule)
- CFLAR (CASP8 and FADD like apoptosis regulator)
- CISD1 (CDGSH iron sulfur domain 1)
- COASY (Coenzyme A synthase)
- COPS8 (COP9 signalosome subunit 8)
- CREB3L1 (cAMP responsive element binding protein 3 like 1)
- CREBZF (CREB/ATF bZIP transcription factor)
- CSTF1 (cleavage stimulation factor subunit 1)
- CYLD (CYLD lysine 63 deubiquitinase)
- DAPK2 (death associated protein kinase 2)
- DCPS (decapping enzyme, scavenger)
- DENR (density regulated re-initiation and release factor)
- DMTF1 (cyclin D binding myb like transcription factor 1)
- DNPH1 (2'-deoxynucleoside 5'-phosphate N-hydrolase 1)
- DPY19L2P2 (DPY19L2 pseudogene 2)
- DUSP3 (dual specificity phosphatase 3)
- DUSP4 (dual specificity phosphatase 4)
- E2F2 (E2F transcription factor 2)
- EHMT1 (euchromatic histone lysine methyltransferase 1)
- EMG1 (EMG1 N1-specific pseudouridine methyltransferase)
- ETF1 (eukaryotic translation termination factor 1)
- EWSR1 (EWS RNA binding protein 1)
- EXTL1 (exostosin like glycosyltransferase 1)
- FAM131B (family with sequence similarity 131 member B)
- FGFR1 (fibroblast growth factor receptor 1)
- FMO2 (flavin containing dimethylaniline monoxygenase 2)
- GABRB3 (gamma-aminobutyric acid type A receptor subunit beta3)
- GABRR2 (gamma-aminobutyric acid type A receptor subunit rho2)
- GATA4 (GATA binding protein 4)
- GBA3 (glucosylceramidase beta 3 (gene/pseudogene))
- GFI1B (growth factor independent 1B transcriptional repressor)
- GYPA (glycophorin A (MNS blood group))
- GYS1 (glycogen synthase 1)
- GZMA (granzyme A)
- H2BC5 (H2B clustered histone 5)
- HLA-DRA (major histocompatibility complex, class II, DR alpha)
- HMGCR (3-hydroxy-3-methylglutaryl-CoA reductase)
- HMGCS1 (3-hydroxy-3-methylglutaryl-CoA synthase 1)
- INPP1 (inositol polyphosphate-1-phosphatase)
- KBTBD2 (kelch repeat and BTB domain containing 2)
- KNOP1 (lysine rich nucleolar protein 1)
- LSR (lipolysis stimulated lipoprotein receptor)
- METRN (meteorin, glial cell differentiation regulator)
- MFSD1 (major facilitator superfamily domain containing 1)
- NALF2 (NALCN channel auxiliary factor 2)
- NOP14-AS1 (NOP14 antisense RNA 1)
- PGAP4 (post-GPI attachment to proteins GalNAc transferase 4)
- PIN1 (peptidylprolyl cis/trans isomerase, NIMA-interacting 1)
- PRB1 (proline rich protein BstNI subfamily 1)
- RAB4A (RAB4A, member RAS oncogene family)
- RRP12 (ribosomal RNA processing 12 homolog)
- RRS1 (regulator of ribosome synthesis 1)
- SCRN1 (secernin 1)
- SGF29 (SAGA complex associated factor 29)
- SMARCA4 (SWI/SNF related BAF chromatin remodeling complex subunit ATPase 4)
- SMYD3 (SET and MYND domain containing 3)
- SOCS2 (suppressor of cytokine signaling 2)
- TMCO1 (transmembrane and coiled-coil domains 1)
- TMEM109 (transmembrane protein 109)
- TMEM230 (transmembrane protein 230)
- TSKU (tsukushi, small leucine rich proteoglycan)
- WASHC4 (WASH complex subunit 4)
- ZNF783 (zinc finger protein 783)
- ZNF79 (zinc finger protein 79)
- ZNHIT2 (zinc finger HIT-type containing 2)
- ZNHIT3 (zinc finger HIT-type containing 3)
- ZNHIT6 (zinc finger HIT-type containing 6)
- ZSCAN12 (zinc finger and SCAN domain containing 12)
- ZSCAN16 (zinc finger and SCAN domain containing 16)
- ZZEF1 (zinc finger ZZ-type and EF-hand domain containing 1)
